CRCGN013_HEPG2_24H:A11
Homo sapiens, Harmonizome dataset Carcinogenome Chemical Perturbation Carcinogenicity Signatures

n-(9-oxo-9h-fluoren-2-yl)acetamide 1.26 um perturbation at 24 h in HEPG2 (Carcinogenome)

Set type: small molecule perturbation
Association: gene-small molecule perturbation associations by differential expression of gene following small molecule perturbation
Measurement: gene expression by L1000 assay

Increased expression (17):
ABCC5, HLA-DRA, MAP7, CHMP6, AMDHD2, STK10, P4HTM, MYLK, HLA-DMA, ANO1, MICALL1, ATP11B, CIAO3, MLLT11, IKBKE, LPAR2, PMM2

Decreased expression (20):
- NGRN (neugrin, neurite outgrowth associated)
- POLR2I (RNA polymerase II subunit I)
- CDKN1B (cyclin dependent kinase inhibitor 1B)
- SCAND1 (SCAN domain containing 1)
- KDM3A (lysine demethylase 3A)
- ITFG1 (integrin alpha FG-GAP repeat containing 1)
- ARID5B (AT-rich interaction domain 5B)
- GDF15 (growth differentiation factor 15)
- HERPUD1 (homocysteine inducible ER protein with ubiquitin like domain 1)
- IARS2 (isoleucyl-tRNA synthetase 2, mitochondrial)
- CCDC86 (coiled-coil domain containing 86)
- CDC20 (cell division cycle 20)
- NRIP1 (nuclear receptor interacting protein 1)
- VAT1 (vesicle amine transport 1)
- CCNB2 (cyclin B2)
- BCL10 (BCL10 immune signaling adaptor)
- FBXL12 (F-box and leucine rich repeat protein 12)
- SUPV3L1 (Suv3 like RNA helicase)
- TBCB (tubulin folding cofactor B)
- MAP4K4 (mitogen-activated protein kinase kinase kinase kinase 4)
